Methyllycaconitine
Homo sapiens, Enrichr library LINCS L1000 Chem Pert Consensus Sigs

Set type: genes differentially expressed after treatment with a drug or compound
Resource: https://maayanlab.cloud/sigcom-lincs/#/Download

Up-regulated or higher (249):
ABCC5, ABL1, ACTC1, ADAT1, ADCY1, ADCY9, ADGRG2, AEBP1, AIM2, AKR7A2, AKR7A3, ALAS2, ALDH3A1, ANGPTL2, ANO1, AOC1, AOPEP, APOLD1, ARG2, ARHGEF3, ASS1, ATF5, ATXN7L3B, B9D1, BCL2L1,
BLNK, BRD4, BSG, CALB1, CAPNS1, CCL5, CCN3, CCNB1, CCNF, CCNO, CD7, CD93, CD99, CDC20, CDH1, CEACAM5, CEBPZ, CEMIP, CENPF, CEP55, CFD, CH25H, CHMP6, CLTB, CNOT4,
COCH, COL6A2, CPM, CRCT1, CRIP1, CRNN, CRYBG1, CRYBG3, CSGALNACT1, CSRP2, CSTA, CTBP2, CTNNB1, CTPS1, CTSH, CUL3, CYCS, DCLRE1C, DCXR, DHTKD1, DIO2, DMXL1, DNM1L, DNTT, DUOX1,
DUOX2, E2F2, ECM1, EFHC1, EGF, EIF2S3, EMP2, ERGIC2, ESPL1, EXO1, F13A1, FABP6, FERMT1, FOSB, FXYD2, FXYD5, FZD2, GLB1L2, GLO1, GNPTAB, GPNMB, GREB1, HDAC1, HERC5, HLA-DQA1,
HMGN3, HSPA4L, HSPA8, HSPB8, IARS2, ID3, IFT57, IGFBP5, IL13RA2, INSR, ITGA8, ITPR1, JCHAIN, KIF18B, KLK11, KLK12, KRT13, KYNU, LAMA2, LAMP3, LTBP1, LY6D, MAGEA12, MARCKSL1, MAT2A,
MAZ, MDFIC, MELK, MGP, MID1, MKI67, MME, MNS1, MOXD1, MSMB, MTIF2, MUC4, MUC5AC, MYBL1, MYOC, NARF, NBEA, NEK2, NELL2, NFIB, NOTCH3, NR2F1, NR2F6, NREP, NRN1,
NUDT4, ODAM, ODC1, OSR2, PALLD, PARM1, PCOLCE2, PCP4, PCSK5, PDCD4, PIMREG, PLS3, PLVAP, PLXNB2, PLXND1, PODXL, POLR2I, POU2AF1, PPP3CA, PRPF4, PTTG1, PUF60, R3HDM4, RAB25, RAB5C,
RBBP4, RBM38, RBM47, RFX5, RGS17, RHCG, RIOX2, RNASET2, ROBO1, RPL36AL, RRAGD, RRS1, SCAND1, SCGB1A1, SCN3A, SERINC5, SH3TC1, SINHCAF, SIRT3, SLC12A2, SLC14A1, SLC2A1, SLC38A1, SLC47A1, SMARCB1,
SMS, SMYD2, SOBP, SPINK5, SPRR1A, SPRR1B, SPRR2B, SPRR3, STATH, STC1, STXBP2, SUV39H1, SYT1, SYT17, TBC1D31, TBXA2R, TERF1, TFDP2, TGFA, TIMM9, TM9SF3, TMEM176A, TMEM176B, TMPRSS11D, TMSB15A,
TNFRSF21, TOR3A, TP53I3, TPPP3, TRIP13, TSPAN8, TUBB2B, TUBB4B, TUBB6, TXLNA, UBB, UBE2S, UCP2, UGP2, UMOD, USP13, WASHC4, WDTC1, WFDC2, WNK1, XK, YWHAE, ZBTB18, ZNF185

Down-regulated or lower (248):
PCLAF, PSTPIP2, SLC75A1, C1QTNF3, NDN, CXCL1, LPAR1, TNFAIP6, TIMP3, JMJD6, SH3BGRL, RAP1GAP, PLSCR4, HP, LPL, SRC, S100A9, QDPR, RBP4, ADH1B, HTATIP2, ARMCX3, SERPINA1, PRNP, MMP13,
ZNF395, PDGFC, UGT2B28, IRS2, SLC22A17, VPS28, SCD, GCG, RBP1, RNASE1, ARMCX6, MAFF, MAP7, ABCA8, MRPS2, IER5, PTPRM, VTCN1, MFAP2, TFPI2, SPINK2, KCTD12, AKAP7, SPP1, SAMSN1,
POSTN, MMP8, CFB, ELL2, RFTN1, RPS4Y1, CD36, PLAT, PRG2, ABCB1, PPBP, SERPINA3, COPS7A, SCGB1D2, CEBPB, NDFIP1, AZGP1, SORBS1, SRGN, INTS6, TSPAN13, GNAS, CPA3, PDE4DIP, HMGCR,
NINJ2, RTN2, CNN3, SARAF, PTGS2, AGTR1, CA2, SEC24A, PLAAT4, LMAN1, SCAF4, TAC1, PTX3, GPC4, MMP9, MT1M, TNC, LGR5, MEIS1, UGT2A3, MSMO1, LAPTM4B, TPP1, SLC39A6, IKZF1,
TAGLN, MCOLN1, P4HA1, MANSC1, REXO2, CAMLG, CTSG, MRPS30, MRPS16, CD59, PRKACB, MT1E, PJA2, OLR1, VCAM1, SST, KCNS3, CDK11A, ITM2A, CXCL8, FABP4, EEF1E1, TSC22D1, AHCYL1, NNMT,
KRT23, CSRP1, G0S2, CD52, RPL10, SCG5, MPO, LEPR, KRT17, AMACR, RNASE3, SPON1, SOD2, NDRG2, APOD, ITPRID2, RTN3, CLNS1A, GASK1B, CYBRD1, SOX9, PLIN1, CP, EDEM3, MS4A3,
RSRP1, DNAJC12, VAMP1, STX3, CHI3L1, ADAM8, TOX3, C3, SCD5, PTS, VCAN, DTX4, CLU, OSER1, HNMT, PSAT1, CST3, INHBA, EML4, MEP1A, RGCC, THBS1, MBOAT7, CST7, ACTR3,
ALOX5AP, FST, FNDC3B, NEU1, ENPP1, HINT1, LRIG1, DNAJA3, CAMP, CLC, S100A6, LOX, COL4A5, DHCR7, BTG3, SCGB2A2, SOWAHC, EFNA1, CEACAM8, CHST1, SLC3A2, CXCL13, FASN, PLOD2, SNAI2,
SCGB2A1, ASNS, DOK5, PTP4A1, NRIP3, WIPI1, MGST3, ST6GALNAC5, BCL2A1, OSMR, TXNDC9, PEA15, NXF1, ATP5MG, GAS1, ARPP19, PBX1, DHCR24, FN1, TGFBR2, RGS1, FTH1, CXCL6, B4GALT5, CRYAB,
DCTN6, ADIPOQ, ZW10, SELENOP, SLC1A1, SLC26A3, ELANE, GRIA2, FMO5, FCN1, BPI, DEFA4, ARHGEF40, ENO2, IDI1, DDIT4, SLC39A14, SCUBE2, TNFAIP3, RUNX1, TCEAL9, WSB1, MFAP5
